# ABL1_druginhibition_77_GSE24493

Organism: Homo sapiens
Source: Enrichr library Kinase Perturbations from GEO
Set type: genes differentially expressed after knockdown, knockout, mutation or overexpression of the named gene
Resource: http://www.ncbi.nlm.nih.gov/geo/

Up-regulated or higher (300):
MS4A7 ABCA9 SH3GL1P1 SH3BGRL SNX29 LOC101926928 C11orf52 BAZ2B FNDC5 PCNX2 LEFTY2 ABCD2 OR5AK4P DPH3P1 LRRIQ3 LOC100288590 LOC90834 ZFP42 DGLUCY RAB22A VPS35L RAB9A CCDC8 LINC00927 SPSB3
TXNDC16 ROS1 WAC-AS1 CDNF NCOA4 MINDY1 LOC100131655 SLC17A8 SNX2 ATG9B P2RX4 PFN4 SPTBN5 DCAF11 TFDP2 DLX6 LOC100288310 TMUB2 LINC00423 ACBD4 IFNA5 PGBD5 TOX4 MT-CO1 ITPR2
LOC100131510 CDH10 NKAIN3 KLHL10 ZNF446 COL1A1 TEX101 AGL MIR3663HG HTT NGF RUFY2 ZBED3-AS1 CYP39A1 DCTN2 TMEM101 FAS-AS1 CHGA TCAIM PGA3 XCR1 TMEM61 BCL2L15 LOC157273 LOC101929897
COQ9 ALLC FLJ21408 NHLRC3 FAM221B RNF32 CLDN11 DBH-AS1 TMLHE NPTX2 MAGEB1 SLC6A3 PCDHAC2 AP2B1 KDM3B LOC100271832 TRIM23 PRSS22 HSD11B1L FOXP1 DOCK4 CNTN6 KCNA2 TEX36-AS1 SCRN2
KIAA1328 RPLP0 ZSCAN29 PBRM1 ELAPOR1 FSCN3 ZNF211 ZNF322 LOC152274 PMF1 SLC13A4 ZBP1 BHLHE23 GRIP2 TRADD SRD5A2 STRC LINC01360 NAA11 C6orf141 RPL23A APOL2 SLC28A2 SIL1 SHOC2
LOC100507281 NAALAD2 TNN HTR2B LILRA4 MED13L NSUN3 KCNA4 GREM2 ZNF621 XRN1 CCDC14 R3HDM2 ARNT ZNF831 LOC101927123 CBR3-AS1 CCZ1B GAP43 SOX1-OT KIAA1654 DRC2 EFNB3 FGGY SCML4
WNT7B B3GNT4 SF3B1 HOXC6 WDR55 CNTN4 INTS3 ATG2B IMPG2 ITGA1 SIRT5 RPL29 LINC02210 PHLDA3 PTCHD1 SMCR5 SLC26A3 HTR4 ZC3H6 LINC00494 ACSM5 WNT9A CNEP1R1 OLFM2 SSTR5-AS1
BRD8 SP140L DCP1A KRT19 MUC6 F13B CATSPERT CCDC121 NEK1 C9orf50 PI16 TLR8 ZNF14 RPL31 RLN1 FNBP4 LOC100288798 CSF3R PROCA1 AFF3 COL4A4 ZNF493 ZNHIT3 LINC02381 PLCG1-AS1
PLSCR2 TMEM44-AS1 LOC646736 HARS2 CCDC150 BBOF1 PILRB VAT1L LOC101928940 NPAS2 LOC643711 RHBDL2 DACT2 RXFP3 DDX43 LOC101929319 MUC3B GOLGB1 ZNF609 LOC285692 LOC100507291 SAA3P PLA2G7 TIFAB SRGAP2
KCNQ1 CLVS1 DAW1 NAIF1 FHIP2A ZC3H4 POPDC1 CLEC4E STMN2 DHX40 OR2J2 FLT3 CORIN CNTN1 CXCR1 SPATA3 NOX1 PIGQ MT-CO2 MACF1 FBXL20 ZPLD1 RUNX1T1 PHKB ZKSCAN4
CLCA2 HAB1 ZNF622 LRRC15 PSMD4 LOC729658 HCG26 OR3A2 CAPS2 LOC155060 CLLU1 MEIS3 KIAA0319 CD164 SPEG GPER1 MARCHF4 CD1C HRH4 ZNF781 RGS2 LOC286370 RARRES2 ZNF674 ARHGEF7
GUSBP3 RPL9 NAV2 LDAF1 CACNA1D OR10J1 RSU1P2 TRMT1L LINC00347 NIPAL1 TNFRSF4 GRK1 ATP6V1H TMEM42 SPG11 RASEF DPPA5P4 IST1 LY6G6E GRIK2 NFYC-AS1 FCRL1 POGZ LHB CYP1A2

Down-regulated or lower (300):
LMNB2, RPS6KA6, H4C10P, DLGAP2-AS1, UBQLN3, NEURL1, FYB2, C20orf202, RAPGEF3, TRPC6, HLA-DRB4, SERPINB11, DVL1, NSFL1C, GPR78, CLDN19, TIMM8B, PLBD1, LY6G6C, IKBIP, MLANA, WDFY4, GAB4, EXTL3, DHX34,
OLFM1, RIMS1, LOC440896, ILF3, TRIM35, DLGAP3, CPXCR1, TUBB, PWP2, CYP4B1, FGF1, GK3, LY6K, PSMD8, CES4A, SIRAL1, NAALADL1, RHBDL3, RALGPS1, TNFRSF10C, GOLGA7B, RCE1, ANO4, SAXO1, MSX2,
TBC1D24, APELA, LINC00527, FOXQ1, RTP5, MAST2, OR8G2P, KRTAP5-AS1, YWHAH-AS1, CLDN4, LOC440570, LILRA3, HSPBP1, DNAJC11, FRZB, ALOX15, LINC01428, SSMEM1, KBTBD2, CDC50B, MYH8, HS3ST2, SDR9C7, OR52D1, SOX8,
SIRPB1, TUBA4B, ADGRF3, HAGLR, ZNF800, MKKS, INTS11, MFN2, DSCC1, SLC25A18, LOC101928973, DOT1L, MAP1LC3B2, PPEF2, SIGLEC8, LINC01069, DRD2, HROB, NPPA, CAMK1G, FUT6, CD3G, ZCCHC3, SPEM2, TDRD12,
LDC1P, AKAP1, KCNJ3, NTF3, HYAL6P, HAP1, SLITRK1, ABCC9, ECM2, UGT3A1, LINC00028, LOC100127974, GPR82, CHI3L1, LOC100128002, RNF212, AGR2, NPAP1, ALPK3, HAND2-AS1, GCG, BCRP3, MYH11, SNHG15, CCL8,
LOC100129449, JCAD, TFB2M, PPP5D1P, BRD7P3, NDUFA11, HSP90AA1, MFAP4, LINC00574, IL5, ANKS6, LOC401098, SNX31, TAC1, C10orf90, MFSD12, SLC22A7, CCL4, SIX3, MATN4, LOC101929705, LIG1, LOC283692, HOXB8, TMEM200C,
LOC101929260, MIR30C2, MMP3, LOC101928441, HCG22, EIF2AK3, NDUFB7, EFEMP1, ADAM7, SRRT, BRS3, BAAT, RAB5C, RRP36, LOC101929181, UQCRFS1, LINC01191, CHDH, XRCC3, COX16, ACKR5, DDX20, PRELP, ADGRE3, VARS1,
CKMT2, CDHR3, BHLHE41, CLPB, MAL2, RHOT2, GUCY2D, CHAMP1, DAXX, CDC20B, LOC221946, BTBD1, TOR2A, NPAS4, LOC101929076, KIFC3, CBARP, IL9, SGCD, LOC100288721, ENDOD1, NAALADL2, LOC100507351, LINC01126, RPS16,
DDX49, LINC00906, SLC13A2, BSND, KCNAB3, IGHV5-78, LOC440982, GABRP, GABRA5, NPHP4, HSPB6, FAM201A, GRWD1, COL1A2, DCHS1, PTPN5, DHH, ATP6V1B1, PLA2G2D, TMEM178B, JAKMIP2-AS1, CDH15, NDUFAF8, GALNT8, MTCH1,
CBY2, SLCO4A1, EPHA7, CDK5R1, KIAA2013, OBSCN, FAM215A, THOP1, DDX42, ITGB8, JPT1, LOC441025, TAS2R38, ESPNL, CCT8, IFNG, DDX24, TLR9, LOC339685, LOC101928495, MLX, C12orf42, ZNF576, CDH5, ANKRD37,
WNT4, LINC00486, TNNT2, CASR, PPP1R14B, CCL13, HILPDA, SERPINB13, NTF4, CARMIL3, RBFOX3, CENPV, SPRR1B, LINC00682, GLTPD2, DUS3L, TSPAN1, SUB1, LINC01148, POU1F1, ALKBH1, TNFRSF11B, SLC38A4, BAZ1A, ARR3,
SLC25A4, ISG20L2, GJA8, RAD21L1, TAT, PPP2R1B, TULP4, KPNA2, CENPS, PRMT2IP, FKSG29, ZAN, SEMA6D, ZNF705G, SLC25A19, RMST, VSIG2, CFAP65, UBE2D1, CETN1, KLK12, WFDC9, SNHG10, AAGAB, MAGEA11

Study: GSE24493
